Organism: Homo sapiens
Source: Enrichr library LINCS L1000 Chem Pert
Set type: genes differentially expressed after treatment with a drug or compound
Resource: https://clue.io/

Up-regulated or higher (165):
BTD, COL1A1, DLEC1, KDM4B, AMDHD2, FOXF1, PTPRF, HLF, NOS3, PGRMC1, PAIP1, CAPN10, CRISP1, CD44, DPYSL3, ATP2B1, HEMK1, COG5, ASIC2, CHI3L1, CCR9, MYRF, CDC40, AGAP2, STUM,
CYSLTR2, JPT2, DPYD, EPS8L1, ATP6V1E1, MPIG6B, C6orf47, AQP1, PKP3, ACSBG1, VWA7, CXCL13, FDFT1, BATF, PHKG2, EPPK1, NOTCH1, CA4, RAC2, GATA4, C1QA, APMAP, CCDC22, AK2, ELAVL1,
FBXO9, POU5F1P4, POLE2, GMCL1, EP400, NAXD, ADAMTS7, ATP11A, DUSP5, GZMA, EN1, NPR2, CSNK2A1, BCLAF1, REEP5, CPS1, KLC2, ATP1A1, STK38, ATP2C1, AKIRIN2-AS1, CASP5, CYP3A7, FRY, CCL25,
ZNF148, FAM149B1, ESR1, AKR1B1, ARHGAP35, CLDN7, C11orf71, ATP2B3, KAT6A, FBXW10B, HNF4G, SH3BP5, REG1CP, HAVCR1, KIF2C, HNRNPAB, ANGPTL2, CDK13, ARHGAP28, NABP1, PPIL2, CALU, DKK3, AKR1A1, ATP6V1C1,
GABRB3, FOXO1, CA12, BIN1, GULP1, APOO, CHEK1, UBQLN2, HOXA1, FAM153A, GTSE1, DDIT4, CTBP1, BAZ2A, IVNS1ABP, IL22RA1, DSG2, NUSAP1, BAP1, ARHGAP33, AURKA, GOLGA1, CARMIL1, DTNA, DDAH2,
GNA11, RRP1B, CHD8, SPAG7, GPR107, UTP14A, NALF1, HDAC6, EDEM3, ARHGEF3, SOX11, LAP3, AP2S1, RETREG2, CLCN7, UGGT1, GLP2R, DGCR11, HCFC2, C1QB, FAAP100, BMP3, ATP5F1D, CACNG4, BAHCC1,
PWP1, PRKAG2, SLC37A4, IL4R, CDK12, CBFA2T2, CUL4A, CACNG5, APOE, HOMER2, ACTG1, GP5, COQ8A, DDX28, NRF1

Down-regulated or lower (65):
ABCC8, ADAMTS6, AFM, ALDH9A1, ALDOA, AMBN, ANKRD2, AOX1, AP3S2, ART3, ASGR2, ATP5PF, BLOC1S1, CBLL1, CCL22, CENPC, CETN3, CLEC16A, CLEC1B, COPB2, CTSE, CYP1A2, CYP2E1, DAPK1, DAXX,
DMAC2L, EGFR, EML3, EPOR, ETF1, FEV, FHL1, FOXO4, GABPB1-IT1, H2BC8, HESX1, HNRNPD, HSPH1, HTR3A, ICAM3, IDS, IDUA, IFT122, IFT74, IFT81, IGHM, ITGB4, JHY, JMJD7, LIMK2,
MELK, MTHFD2, NHLRC2, NRXN2, NT5DC2, OXCT1, PCLAF, PCM1, PLCB3, PLEKHH3, RERGL, SKIC2, SNHG20, STAT5B, YBX1

Gene set: CPC015 HT29 6H-ouabain-10.0
